Gene list: GSE94849 6 V 0 PINOMETOSTAT HUMAN
Species: Homo sapiens
Database: Enrichr library RummaGEO DrugPerturbations 2025
Study: GSE94849
Set type: genes differentially expressed after treatment with a drug or compound
Resource: https://rummageo.com/

Up-regulated or higher (343):
ABCA1, ABCA10, ABCG1, ABI3, ADAM19, ADAM28, ADAM30, ADAMTS15, ADAMTS3, ADCY4, ADGRB3, ADGRE2, ADGRG1, ADGRG6, AHRR, AIFM2, AKAP12, ALDH1A2, ALS2, AMPD3, ANKRD10, ANKRD18B, ANO4, ARAP2, AREG,
ARFGEF3, ARGLU1, ARHGAP10, ARHGAP5, ARHGAP9, ARHGEF28, ARNT2, ASAP2, ASB15, ATOSA, ATOSB, ATP11A, ATRNL1, BACE2, BCL11B, BICC1, BIVM, BMF, BMP7, BRWD3, C10orf90, C1QL4, CA9, CACNA1C, CACNA2D1,
CCDC102B, CCDC88A, CCNL1, CCSER1, CD6, CDK15, CDYL2, CHGA, CHSY3, CLEC17A, CLVS1, CNIH3, COBLL1, COL13A1, COL4A5, COL6A3, COLGALT2, CREBRF, CROT, CRPPA, CRYBG3, CSF2RB, CSN1S1, CSRNP1, CTTNBP2,
CXCL12, CYP4F3, DGKH, DIRAS3, DLX1, DNAH14, DNAH8, DPF3, DRD2, DSEL, DST, DTNA, DUOX2, DUSP12, DUSP2, DUSP4, DYNC2H1, EDN1, EEIG1, EGLN3, EGR1, EGR2, EGR3, EPB41L2, EPB41L4A,
EPPK1, EPX, ERMN, EXT1, F2RL2, FAM184A, FAT4, FBXL7, FCGR2B, FCGR2C, FCRL1, FCRLB, FGF14, FGFR2, FLT1, FMN1, FMNL2, FMO4, FNBP1L, FNDC3A, FNDC4, FOSB, FOXP2, FRMD4B, FRY,
GABRG3, GAD1, GALNT18, GAS1, GATA2, GLIS3, GLRB, GPRC5C, GRID1, GRID2, GRIFIN, GRIK1, GSC, GSTM3, GSTM4, H1-7, HAVCR2, HCAR2, HCAR3, HFM1, HMCN1, HOXC11, HOXC8, HOXC9, HS6ST3,
HSD11B1L, HYDIN, ID1, IGF2BP3, IL10RA, IL33R, IL9R, IQGAP2, IRAG1, IRGC, ITGA1, ITGA2B, ITGB3, ITGB8, JAML, JUN, KCNH2, KCNH4, KCNK17, KCNN3, KCNQ3, KDM5B, KIFC3, KLF6, KLHL1,
KRT72, KRT77, LILRB1, LMO7, MAB21L1, MAFF, MAGI3, MAP3K12, MAST4, MATN2, MED12L, MEIS2, MMP28, MROH7, MTSS1, MTUS1, MTUS2, MUC16, MYBL1, MYH10, MYO10, MYO1D, NAALAD2, NBEA, NCKAP5,
NDEL1, NES, NEUROG1, NHS, NKD1, NMS, NPAS3, NRG1, NTRK1, NUDT10, OR10A4, OR10A5, OR5AN1, OSTN, PALD1, PAN3, PARD3, PCDH9, PCDHA6, PCDHGB4, PDGFC, PHETA1, PHLDB2, PHOSPHO1, PIK3C2B,
PLA2G2F, PLCB4, PLCH1, PLCL1, PLCXD2, PLEKHA7, PLEKHG1, PLEKHO1, PLPP1, PLSCR5, PLXNA4, POSTN, POU4F1, PPFIA2, PPP1R15A, PPP3CA, PPP4R4, PRAMEF17, PRDM5, PROX1, PTCH2, PTGER3, PTGER4, PTH2R, PTPRK,
PTPRM, PTX4, RADX, RASGRF1, RBM39, RBM44, RHOB, RHOBTB3, RHOXF2B, RIPOR3, RND3, RNF149, RORA, RYR2, SAMD14, SCN4B, SDK2, SEPTIN10, SERPINA6, SETBP1, SGK1, SHOX2, SIGLEC6, SLAMF1, SLAMF6,
SLC10A1, SLC18A1, SLC24A3, SLC36A3, SLC39A13, SLC44A5, SLC4A8, SLC6A13, SMAD6, SMIM9, SOAT2, SOFU1, SORBS1, SPATA31G1, SPNS1, SRC, ST3GAL5, STARD13, SULF2, SVEP1, TANC1, TAS2R8, TBC1D4, TBC1D9, TBX3,
TCF7, TESK1, TGFBR3, TIAM1, TIPARP, TLR10, TMEM163, TMEM273, TMEM98, TMPRSS4, TNIK, TPPP3, TPSD1, TRIB1, TRIB2, TRIM36, TRPS1, TSC22D1, TTC28, TTC7B, TTLL7, UBAP2, UBQLNL, UGGT2, UGT2B28,
UNC5B, USP53, VASH1, VWA7, VWF, WASF3, WDR17, WWC2, ZBTB16, ZC2HC1A, ZDHHC11B, ZNF215, ZNF655, ZNF704, ZNF718, ZNF804A, ZNF827, ZNF831

Down-regulated or lower (534):
MTARC1, ASNS, PRKAR2B, FBLN1, DDX19B, SNAPC3, DDX60, GLI2, ALDH1L2, GBP5, OR52I1, FNDC10, IL31RA, VEGFB, SATB1, SATB2, TMEM42, MPLKIP, NRGN, SESN2, NCBP2AS2, PMS1, HSD17B8, HHLA2, CEBPZOS,
NT5DC3, CLSTN2, EXOSC3, HSBP1L1, GBP1, ST6GALNAC2, COMMD3, PCYT2, MEIS1, SLC38A9, BAZ2B, TRIT1, RPGR, COPZ2, IARS1, PLEKHM3, KNOP1, CYP2R1, BCL2, RUVBL2, H1-10, ZNF623, CDCA7, FGFBP3, LRRCC1,
SYNE1, ANKRD33B, OCSTAMP, ATP9A, CENPS-CORT, CALN1, HS3ST3B1, ATP5IF1, VLDLR, STK39, SLC2A10, ZFP90, SETDB2, CCKBR, CPLANE1, FHDC1, DENND2D, FTCDNL1, NAA38, DLX5, ZNF132, COG4, ASB1, PBX3, STOX2,
HSPA1A, ENTREP3, HOMER2, BMX, MPST, ZNF354A, CDKN2C, MPP7, SLC35D4, TRIM9, G0S2, STARD8, SLC37A4, ANXA8L1, ANKRA2, PRSS12, PPT2, BMP8B, ITPR1, CD46, LHPP, TBC1D31, COQ6, OTX1, PSTPIP2,
CAMK2D, SLCO4A1, MYO6, SRGAP2C, SNUPN, XPOT, ANKRD34B, SPATA2, TBL1X, ETFB, GOLGA8R, SESN1, NXF3, HMGCL, SAMD9L, ZNF512, CARS1, OVOL1, FGD4, ADGRA3, DACH1, MX2, DCPS, CERS1, AGTPBP1,
ZWINT, DCTN2, DNA2, TMTC1, SERPINB8, BLM, ABHD3, NPIPA8, APBA2, HOXA4, ZNF273, FLNB, PCK2, BSPRY, ZSCAN16, HMBS, SERINC2, TUBE1, C3orf80, HOXA5, IL21R, ASPNAT, ZBED11, LTB4R, FMNL3,
ELANE, LAIR1, FAM163A, NPRL3, CLTCL1, CEMIP, FAF1, ST14, ACY1, ADAM23, GNA11, ETAA1, LPCAT1, NRP2, IFNLR1, MVK, TOP1MT, FOXP1, FASN, LINC02798, DMAP1, ST3GAL4, BMERB1, TMEM54, COL1A2,
CDT1, GTPBP1, KIZ, PI15, MNAT1, VAMP4, CAMKK2, ANKRD55, GPAM, DDB2, MTRR, ZBTB7C, IL1RAPL2, RNF220, GLB1L, PARP8, PHGDH, ZBTB26, PLPP6, ATPSCKMT, BANF1, LYRM4, MED11, ZNF189, GJB6,
PCSK6, TKFC, MIOS, BBS2, GSTK1, TMEM116, CDC25B, SMYD3, WARS1, TCEA3, DNAAF5, SASS6, TAF10, PLA2G4A, BEX2, HOMER3, DYSF, PARP3, CRYBG1, ARHGAP12, KCNF1, CNST, NR6A1, CHRDL1, SYNE3,
LYST, NEIL3, ZNF197, WDTC1, ANGPT1, BABAM2, PYGL, GOLGA8N, ABHD17C, DDX60L, LRP12, OLFML2A, CASP2, ACTA2, AKAP1, PRLR, ADGRL2, PLD3, SYK, MLH3, LMNB2, RHBDD1, NUDT6, MARF1, PCYOX1L,
SLC38A12, UBE2C, CHRNA6, EPB41L1, ECHDC3, PINLYP, OSBPL1A, PLD6, LENG9, PIWIL4, ZNF438, WDR49, ZNF850, PKP4, PGP, SLC1A1, DNAJC5, ART3, XAF1, HACD1, TDRD7, ADCY9, GEMIN8, EPHB2, GLT1D1,
CENPV, RASGRF2, FCER2, TP63, HADH, ETV4, COL8A2, NOG, DNAJC16, DOCK9, TBC1D2, SNTB2, SYNPO2, RTL8A, OLAH, MARS1, SRMS, KCTD1, MYOM2, SKIDA1, ZEB1, GMDS, TMEM267, SOAT1, GTF2H2C_2,
YARS1, ZNF253, MTO1, MAGOHB, NT5C2, JRKL, CHAC1, MT1H, IRX3, EEF1A2, JRK, S1PR3, HOXA9, C2orf68, FASTKD4, PEPD, FDXR, CEP70, GOLGA8M, RUMY1, GGA2, ZNF367, ALDH3A2, RBKS, TBC1D1,
HDHD5, ZC3H4, CRABP1, ANKS6, DRAM1, FBXL5, STMN3, GLYATL1, SLC47A1, PRDM8, DNAJA4, VAT1L, EHD2, KLLN, MYB, NUP210, OXLD1, SLC66A1, LRP5, CPLANE2, UQCC4, DHRS9, THTPA, DGLUCY, GPC4,
SLC1A3, GFI1, URB1, IVL, TMEM268, AFF3, TOR3A, TESMIN, NTM, CAVIN3, KCNA3, BAIAP2L1, ST6GALNAC3, FDXACB1, KIAA1755, VPS29, CDC7, DHRS13, LRATD2, PDP2, MSLN, TRMT13, ONECUT2, CLPB, MICU1,
SOCS2, GON7, POC1A, SYT6, LOXL4, CDHR1, CGAS, FASTKD1, ZNF507, FAM135B, RET, PPFIBP1, TTLL4, JMJD1C, PRKCH, NLE1, DNMT3B, HMSD, SERPINB10, TASL, C1orf74, ZNG1A, GOLGA8S, GPT2, COMMD3-BMI1,
WWOX, RP9, AARS1, ANO5, PMPCB, ZNF525, HLA-F, TWIST2, FAM81A, FUT4, KIF14, BEND5, ZNF84, DPEP3, ATP8B4, PTPRN2, DNAJC1, PEX5L, UHRF1, SLC22A15, LDLRAP1, PTPN13, NIPA1, TRIB3, GANC,
PITPNC1, NPHS2, ORAI2, PLOD3, ADCY2, NRG4, BPNT1, TLN2, KCNG1, TMTC2, C12orf76, HRH2, C15orf61, BTN3A3, DHRS4, SFXN4, HAL, ALG8, ZNF521, H6PD, PXK, HOXA10, IFT57, RBM12B, SLC2A1,
TSPYL4, CLDN1, ADGRA2, ADAT1, FOSL2, ZNG1E, DAZAP1, C5, ARL2, ZNG1B, GPX7, FANCE, DHTKD1, SCRN2, R3HDM1, IGF2BP2, PXDN, ABTB2, PHACTR3, QSOX1, DLX6, SDC1, USP25, BTN3A2, NEU3,
APCDD1, PRKRA, SLC2A9, NUDT7, GOLGA8K, CITED4, FAHD2A, RNF26, TMOD1, DYNC1I1, GYG2, ADA, EIF2B2, LARS1, NTHL1, CPNE8, HSD17B4, OSBPL6, ATP13A2, MED9, CEBPD, KCNN2, GADD45A, NCAPH, SLC7A5,
EIPR1, DENND1A, ANOS1, ACACA, ARHGAP17, PRMT3, ANXA2R, IL18RAP, LETM2, PDE7A, PLCB1, FOXK1, TTLL1, LOC102724560, MLST8, NDUFAF8, TAF1D, MDM2, DBNDD1, TGIF2, DLGAP1, TTLL11, POLE2, IL12A, MRPL33,
CARD8, HSPA4L, ZRANB3, THRA, NSD2, KIF20B, DUS4L, TUT1, GRB10
